Gene list: Ciclopirox
Species: Homo sapiens
Database: Enrichr library LINCS L1000 Chem Pert Consensus Sigs
Set type: genes differentially expressed after treatment with a drug or compound
Resource: https://maayanlab.cloud/sigcom-lincs/#/Download

Up-regulated or higher (249):
ABLIM1, ACKR3, ADAMTS1, ADD3, ADM, AK4, AKAP12, ALCAM, ALDH1A2, ALDOA, ALDOC, AMIGO2, ANGPTL4, APBB2, APLP1, APLP2, ATF3, BHLHE40, BHLHE41, BMP2, BNIP3, BNIP3L, CA2, CA9, CAMK2N1,
CAPG, CARHSP1, CASP10, CAST, CAV1, CCNG2, CD81, CD9, CDA, CDH2, CDH6, CDK1, CDKN1A, CKB, CLIC4, COG7, COL17A1, COL4A6, COL9A3, COXFA4L2, CPM, CSRP2, CTH, CTSB, CXADR,
CYB5R3, DDB2, DDIT3, DDIT4, DENND5A, DEPP1, DHFR, DHRS2, DHX40, DIAPH1, DLK1, DNTT, DUOX2, DUSP1, ECM1, EDEM1, EFNB2, EGFR, EGLN1, EGLN3, EMX2, ENC1, ENO1, ENO2, EPHB2,
ERO1A, ETNPPL, F2R, F2RL1, FAM13A, FAM162A, FAR2, FCGBP, FHL1, FHL2, FLNB, FN1, FOSL2, FXYD5, GBE1, GCC2, GLIPR1, GPRC5A, GRAMD2B, GRB10, GSDME, GYS1, HBEGF, HEXB, HGSNAT,
HILPDA, HK2, HLA-B, HMGCS2, IARS2, ID1, ID3, IGFBP3, IGFBP6, IL6R, IL6ST, INHBA, INSIG2, ISG20, ITGA5, ITM2C, JMJD6, JUNB, KCNJ15, KCNJ16, KDM3A, KLF10, KLF2, KLF4, KLF6,
KLHL24, KRT18, LAMA3, LAMB3, LAMC2, LITAF, LOX, LOXL2, LRP4, LYPLA1, MAFF, MAOA, MAP7, MAST4, MCL1, MEF2C, MET, MME, MXI1, MYH10, NCKIPSD, NDFIP1, NDRG1, NEBL, NEDD9,
NEK7, NOTCH2NLA, NPY, NRGN, NRN1, NTRK2, OLFML2A, OXR1, OXTR, P3H2, P4HA1, P4HA2, PAPSS2, PBX3, PCLAF, PCYOX1, PDK1, PEA15, PFKFB3, PFKL, PFKP, PGAM1, PGK1, PGM1, PKM,
PLAGL1, PLAT, PLAUR, PLOD2, PLPP3, PMEPA1, PNMA2, PPARG, PPFIA4, PPP1R13L, PROM1, PRUNE2, PSAP, PTHLH, PTPRD, PTX3, PXDN, RCN1, RETREG1, RGS4, RHOB, RHOC, RIOK3, RLF, RRM2,
SALL1, SCG5, SCNN1A, SDC2, SEL1L3, SERPINE1, SERPINI1, SKAP2, SLC2A1, SLC2A3, SLC35A5, SLC39A8, SLCO1B3, SNAP25, SPAG4, SPINT2, ST3GAL5, STC2, TACC1, TBX3, TFPI2, TGFA, TGFBI, TK1, TLE4,
TMEM45A, TMEM47, TNFAIP3, TNFRSF10B, TNIP1, TNS3, TOMM20, TOR1AIP1, TPM4, TRIOBP, TSPAN12, TSPAN13, TUFT1, TXNIP, UGT2B28, VEGFA, VLDLR, VOPP1, WSB1, XPNPEP1, ZBTB38, ZMYND8, ZNF160, ZNF274

Down-regulated or lower (240):
ACKR1, ACTR3B, ADH1B, ADO, AGR2, AHSA1, AIFM1, AKR1B10, AKR1C1, AKR1C2, AKR1C3, ALDH1A1, ALDH3A1, ALDOB, AMDHD2, ANKRD46, AP5M1, ASF1A, ASPN, ATP2B2, ATP5MC1, BAG2, C1QA, C1QB, C1QBP,
C2, C7, CACNA1A, CADPS2, CASP2, CCL13, CCL18, CCL19, CCL8, CD163, CENPB, CFB, CFD, CHGB, CHN1, CLDN10, CLU, CLUH, COL15A1, COL3A1, COPS5, COQ8A, CPA3, CSTF2T, CYP11B2,
CYP1B1, CYP21A2, CYP4B1, CYTL1, DACH1, DAXX, DBF4, DCN, DDX10, DHX30, DKK1, DNAAF2, DNAJB1, DOHH, DPAGT1, DPH2, DPT, E2F5, ECHDC3, EGFL6, EIF3G, ESF1, EXOSC4, F13A1, FAH,
FAM50B, FBLN1, FCER1G, FDX1, FGG, FLAD1, FOLR2, FRAT1, FZD2, GABRP, GAS1, GEMIN6, GNA15, GP1BB, GSTA1, GTF3A, HLA-DPB1, HLA-DRA, HMGCS1, HSPA1A, HSPE1, HSPH1, IDE, IDH3B, IMP3,
IMP4, IRS1, KCTD12, KRT24, LAMA2, LBP, LETM1, LPL, LRIG1, LRP8, LRPPRC, LSG1, LTF, LYZ, MAEA, MAFB, MECOM, MEIS1, METRN, METTL17, MGP, MKKS, MNAT1, MRPL11, MRPL12,
MRPL20, MRPL4, MRPS12, MRPS15, MRPS16, MRPS28, MRPS34, MSMB, MXRA5, NAXD, NDUFAF4, NDUFV2, NFATC3, NGDN, NOL6, NOP16, NOP56, NQO1, NQO2, NSDHL, OGG1, OLFML2B, OLFML3, OXA1L, PCNA,
PCOLCE, PDSS1, PEG10, PGC, PILRB, PIR, PLA1A, PLA2G7, PLK1, PLN, PLXNC1, POLG2, POP7, POSTN, PPAN, PPM1G, PPOX, PRKAR2B, PSMA5, PSMB5, PTGER3, PVALB, RAMP1, RARRES1, RARRES2,
REC8, REG1A, RELN, RHOBTB1, RITA1, RNASE1, ROBO1, RPP38, RRP9, RRS1, RUNX3, RUVBL1, S100A8, S100A9, S100B, SAC3D1, SCML1, SERPINF1, SERPING1, SERPINH1, SETD6, SGCE, SLC61A1, SLC6A14, SOX9,
SPARCL1, SPR, SRC, SRGN, SRM, ST6GAL1, STAB1, STK26, TARDBP, TARP, TESC, THAP11, THAP12, TIAM1, TIMM9, TM4SF1, TM4SF4, TMC5, TMEM70, TMPRSS3, TMT1A, TOMM40, TPSAB1, TPSB2, TSPAN4,
TSPAN8, TSPYL5, TWIST1, TYROBP, UCP2, USP6NL, UTP11, VSIG4, WDR46, WDR74, WT1, XK, ZIC1, ZNF512B, ZNF593
